# CRCGN014_HEPG2_3H:P10

Organism: Homo sapiens
Source: Harmonizome dataset Carcinogenome Chemical Perturbation Carcinogenicity Signatures
Set type: small molecule perturbation
Association: gene-small molecule perturbation associations by differential expression of gene following small molecule perturbation
Measurement: gene expression by L1000 assay

dieldrin 40.6 um perturbation at 3 h in HEPG2 (Carcinogenome)

Increased expression (21):
MLLT11, PRKCH, MAP7, P4HTM, EVL, INPP4B, PMM2, SFTPB, PPARG, CIAO3, STXBP2, DNMT3A, NUDT9, LPAR2, CYCS, KIF14, MINDY1, RFNG, PEX11A, SKIC8, ANO10

Decreased expression (20):
CCNB2, TARBP1, IARS2, LDHD, VAT1, WASHC4, SUPV3L1, TLR4, TSEN2, CDC25B, EIF5, ZMIZ1, C2CD5, ST6GALNAC2, DNTTIP2, CNDP2, ZNF586, NRIP1, YTHDF1, TRIB3
